CPC006 HEPG2 6H-forskolin-10.0
Homo sapiens, Enrichr library LINCS L1000 Chem Pert

Set type: genes differentially expressed after treatment with a drug or compound
Resource: https://clue.io/

Up-regulated or higher (91):
- ITGB4 (integrin subunit beta 4)
- TJAP1 (tight junction associated protein 1)
- RGS9 (regulator of G protein signaling 9)
- CEP76 (centrosomal protein 76)
- KAZN (kazrin, periplakin interacting protein)
- RFC2 (replication factor C subunit 2)
- HNRNPH2 (heterogeneous nuclear ribonucleoprotein H2)
- SLC19A4P (solute carrier family 19 member 4, pseudogene)
- KLHL27 (kelch like family member 27)
- NR2E3 (nuclear receptor subfamily 2 group E member 3)
- MVB12B (multivesicular body subunit 12B)
- NOS2 (nitric oxide synthase 2)
- PARD3 (par-3 family cell polarity regulator)
- PPP1R14B (protein phosphatase 1 regulatory inhibitor subunit 14B)
- CTSL (cathepsin L)
- CPD (carboxypeptidase D)
- BRD3OS (BRD3 opposite strand)
- NRXN3 (neurexin 3)
- PLA2G2E (phospholipase A2 group IIE)
- ABCE1 (ATP binding cassette subfamily E member 1)
- NOX4 (NADPH oxidase 4)
- JMJD7 (jumonji domain containing 7)
- GNL3L (G protein nucleolar 3 like)
- LAMB4 (laminin subunit beta 4)
- KCNA2 (potassium voltage-gated channel subfamily A member 2)
- CALU (calumenin)
- CLEC1B (C-type lectin domain family 1 member B)
- PTPN21 (protein tyrosine phosphatase non-receptor type 21)
- MYO1F (myosin IF)
- SLC26A1 (solute carrier family 26 member 1)
- OPRM1 (opioid receptor mu 1)
- FZD9 (frizzled class receptor 9)
- SEC63 (SEC63 protein translocation regulator)
- OGT (O-linked N-acetylglucosamine (GlcNAc) transferase)
- PRDM4 (PR/SET domain 4)
- PTN (pleiotrophin)
- TM9SF1 (transmembrane 9 superfamily member 1)
- CDC14B (cell division cycle 14B)
- DDX31 (DEAD-box helicase 31)
- PARM1 (prostate androgen-regulated mucin-like protein 1)
- NR4A2 (nuclear receptor subfamily 4 group A member 2)
- AKAP13 (A-kinase anchoring protein 13)
- LPGAT1 (lysophosphatidylglycerol acyltransferase 1)
- PTMA (prothymosin alpha)
- PDGFRA (platelet derived growth factor receptor alpha)
- ALDH9A1 (aldehyde dehydrogenase 9 family member A1)
- NPY4R (neuropeptide Y receptor Y4)
- NSUN6 (NOP2/Sun RNA methyltransferase 6)
- TRMT5 (tRNA methyltransferase 5)
- EIF3M (eukaryotic translation initiation factor 3 subunit M)
- PLSCR1 (phospholipid scramblase 1)
- IGF1R (insulin like growth factor 1 receptor)
- RREB1 (ras responsive element binding protein 1)
- SMPD1 (sphingomyelin phosphodiesterase 1)
- ARHGAP35 (Rho GTPase activating protein 35)
- PLXNB2 (plexin B2)
- WASHC3 (WASH complex subunit 3)
- IFT122 (intraflagellar transport 122)
- TMT1A (thiol methyltransferase 1A)
- XK (X-linked Kx blood group antigen, Kell and VPS13A binding protein)
- PLCE1 (phospholipase C epsilon 1)
- TAFAZZIN (tafazzin, phospholipid-lysophospholipid transacylase)
- OR10J1 (olfactory receptor family 10 subfamily J member 1)
- KRIT1 (KRIT1 ankyrin repeat containing)
- SULT1E1 (sulfotransferase family 1E member 1)
- ALDOA (aldolase, fructose-bisphosphate A)
- PRDM2 (PR/SET domain 2)
- SUB1 (SUB1 regulator of transcription)
- ZNF10 (zinc finger protein 10)
- POU3F2 (POU class 3 homeobox 2)
- ARID4B (AT-rich interaction domain 4B)
- COCH (cochlin)
- MTCL1 (microtubule crosslinking factor 1)
- CALY (calcyon neuron specific vesicular protein)
- TBC1D1 (TBC1 domain family member 1)
- L1CAM (L1 cell adhesion molecule)
- ADSL (adenylosuccinate lyase)
- ARHGAP33 (Rho GTPase activating protein 33)
- BCL7C (BAF chromatin remodeling complex subunit BCL7C)
- WSB2 (WD repeat and SOCS box containing 2)
- DTX2 (deltex E3 ubiquitin ligase 2)
- ARHGAP6 (Rho GTPase activating protein 6)
- EN1 (engrailed homeobox 1)
- ANAPC5 (anaphase promoting complex subunit 5)
- H2BC8 (H2B clustered histone 8)
- ITCH (itchy E3 ubiquitin protein ligase)
- IPPK (inositol-pentakisphosphate 2-kinase)
- MPP3 (MAGUK p55 scaffold protein 3)
- DICER1 (dicer 1, ribonuclease III)
- ITSN1 (intersectin 1)
- HUS1 (HUS1 checkpoint clamp component)

Down-regulated or lower (42):
DSG2 NR2C2 ARPP19 RAB11FIP2 COPZ2 HDGFL3 CAPRIN2 ASMT AMT DPYD CRYZ ADAM10 BUB1 FN1 DNAH3 PSMB10 EEF1A1 EPHA3 CCNL2 DCUN1D4 ARHGAP28 NR2E1 CDH2 CLTA BBX
NCK2 FOXG1 ASPH IFNA2 BFAR AGL KDSR CACNA1C CD40 TOP2A CAPNS1 CA12 BATF ARHGAP35 GRN NAXD APEH
